LJP005 PC3 24H-dovitinib-10
Homo sapiens, Enrichr library LINCS L1000 Chem Pert

Set type: genes differentially expressed after treatment with a drug or compound
Resource: https://clue.io/

Up-regulated or higher (42):
- RAPGEF5 (Rap guanine nucleotide exchange factor 5)
- PECAM1 (platelet and endothelial cell adhesion molecule 1)
- STAT3 (signal transducer and activator of transcription 3)
- PMAIP1 (phorbol-12-myristate-13-acetate-induced protein 1)
- PSAT1 (phosphoserine aminotransferase 1)
- WARS1 (tryptophanyl-tRNA synthetase 1)
- CHAC1 (ChaC glutathione specific gamma-glutamylcyclotransferase 1)
- DKK1 (dickkopf Wnt signaling pathway inhibitor 1)
- ASAH1 (N-acylsphingosine amidohydrolase 1)
- HSPA2 (heat shock protein family A (Hsp70) member 2)
- CD200 (CD200 molecule)
- PCK2 (phosphoenolpyruvate carboxykinase 2, mitochondrial)
- CXCL10 (C-X-C motif chemokine ligand 10)
- GDF15 (growth differentiation factor 15)
- AREG (amphiregulin)
- MSMO1 (methylsterol monooxygenase 1)
- MXRA5 (matrix remodeling associated 5)
- NEFM (neurofilament medium chain)
- IGL (immunoglobulin lambda locus)
- QPCT (glutaminyl-peptide cyclotransferase)
- CREM (cAMP responsive element modulator)
- RHOB (ras homolog family member B)
- BEX4 (brain expressed X-linked 4)
- F11R (F11 receptor)
- PDE4B (phosphodiesterase 4B)
- LPAR1 (lysophosphatidic acid receptor 1)
- HERPUD1 (homocysteine inducible ER protein with ubiquitin like domain 1)
- AARS1 (alanyl-tRNA synthetase 1)
- PTGIS (prostaglandin I2 synthase)
- EZR (ezrin)
- EDN3 (endothelin 3)
- SERPINB9 (serpin family B member 9)
- ASNS (asparagine synthetase (glutamine-hydrolyzing))
- CEBPZ (CCAAT enhancer binding protein zeta)
- SLC7A11 (solute carrier family 7 member 11)
- FHL1 (four and a half LIM domains 1)
- KLF4 (KLF transcription factor 4)
- ALDH1A1 (aldehyde dehydrogenase 1 family member A1)
- MID1 (midline 1)
- RFK (riboflavin kinase)
- SELE (selectin E)
- THBS2 (thrombospondin 2)

Down-regulated or lower (33):
TM4SF1, RAB4A, SPRR1B, NDRG1, IFI44L, PARP2, UAP1L1, KDM5D, DDX3Y, ISG15, KRT14, TXNIP, MMP1, BNIP3, SLC16A3, SSBP2, MARCKS, TMEM47, ST3GAL5, P4HA1, EDEM1, CDH3, TCFL5, CA12, EIF1AY,
AQP3, KRT19, CD59, TUFT1, MME, DPP4, TCN1, TMEM45A
